Set: Entecavir (monohydrate)_SW48
Species: Homo sapiens
Database: Harmonizome dataset Tahoe Therapeutics Tahoe 100M Perturbation Atlas
Description: Entecavir (monohydrate) perturbation in SW48 cell line (Tahoe Therapeutics)
Set type: drug perturbation
Association: gene-drug perturbation associations by differential expression of gene following drug perturbation
Measurement: gene expression by RNA-seq

Increased expression (100):
CD36, OXR1, PPFIBP1, AREG, PDE4B, LMO7, EZR, MGAT5, RNF43, IMMP2L, PPP2R2A, RUNX2, P4HA1, KMT2C, ERO1A, ZNRF3, TNFRSF10B, TXNIP, TAF1D, RBM25, ANXA1, PTBP2, NEK7, RBM39, FAT1,
GOLGA4, MBNL1, EREG, MED13L, LRBA, GPHN, RAD51B, FHIP1A, STRN3, ITPRID2, KDM6A, NR4A2, COG5, PARD3, PHLDA1, PALS2, USP3, BCL2L1, RALGPS2, PCBP2, USP6NL, NT5DC3, GARS1, ARL5B, ZMYM2,
SBF2, CMSS1, TGFBR2, MSI2, NAALADL2, PABPC1, WAC, MLLT10, FAM3C, ZNF292, WDR43, UBA6, BBX, BRWD1, TBL1XR1, NFIA, SPRED2, GNAT3, APBB2, ECT2, SERPINB1, TSC22D2, ESRP1, DLG1, AXIN2,
HNRNPA1, CPOX, OSBPL3, ARHGAP32, SLMAP, RFX7, SRSF11, FAR1, MAP4K5, ATP13A3, PUM2, GPRC5A, ANXA11, LUC7L2, FRMD5, ANKRD11, VMP1, PDLIM5, DDIT4, TXNRD1, IGF2BP2, SREK1, ATXN1, DCUN1D3, PHIP

Decreased expression (100):
HSPA5 ACTG1 IER3 HSP90AA1 LAMB3 HMGA2 RPS6 TPT1 HSP90B1 LAMA4 CD55 KLF5 RCOR1 GPC5 PTMA RPS8 TMSB10 EGR1 RPLP1 ITGA2 MPRIP ANXA2 CD9 RPL31 RPL12
ITPKC SCD CDK13 EMP1 SQSTM1 RPS17 VCL CANX HDLBP SLCO1B3-SLCO1B7 ABR RPS25 NUP50 RACK1 RPS12 GAPDH RPL34 FRAS1 RPL37A CREB5 RABGEF1 CUX1 RPS29 FTH1 RPS3
KRT18 FLOT1 RPL10A RPL5 RPS27A RPS13 CALM1 HSPA8 RPL35A JARID2 RPL38 RPS19 DSPP NTSR1 ZSWIM6 RPL7 RPL4 RPL8 UGDH FTL BICD1 RPS24 SGMS2 CCND1 SLC5A3
IRF2BP2 PPP3CA PCNX4 RPL26 CMIP RPL15 LRRFIP1 EHBP1 OGDH FHL2 RPL17-C18orf32 PDIA4 FERMT1 BPTF LEMD1 SPTAN1 EXT1 RPL27 LOC112694756 RPS10 S100A6 RPS5 KRT19 LSMEM2 AHNAK
